Lead (II) Acetate-600 mg/kg in Saline-Rat-Bone marrow-3d
Rattus norvegicus, Enrichr library DrugMatrix

Set type: genes differentially expressed in rat or human cells and tissues after a compound
Resource: https://ntp.niehs.nih.gov/drugmatrix/

Up-regulated or higher (330):
Abcb10, Acta1, Acta2, Acyp1, Adora3, Adra1b, Auh, Akr1a1, Akr7a3, Alad, Alox15, Alpk3, Amfr, Ankib1, Ankrd10, Anxa1, Arf4, Arhgap27, Arl8b, Arrb2, Asic3, Asxl1, Atp2b1, Atp5f1a, Atp5mc1,
Atp5pb, Baat, Banf1, Bcap31, Bst1, Btg2, C17h6orf62-ps1, C1qa, C1qb, C1qc, C2, Capn15, Cavin2, Cblb, Cbln2, Ccl6, Ccr1, Cd1d1, Cd37, Cd44, Cd48, Cd53, Cd74, Cdc42ep3, Cdca4,
Cdk11bl1, Cdkn2c, Cebpd, Cep85, Cfl1, Chd4, Clcn1, Clta, Cltc, Cma1, Cnpy3, Cox5a, Cpeb4, Csrp1, Ctsh, Ctss, Cxcl12, Dapk1, Ddx27, Ddx42, Dhx38, Diaph1, Dnajc9, Dohh, Dusp7,
Dut, Dync1i2, Dync1li2, Ece1, Eef2, Emc3, Exoc3l4, F5, Faap24, Fam117a, Fam193b, Fam98c, Fancd2, Farsb, Fbxo11, Fcgrt, Fermt3, Fgl2, Fhl1, Fmnl1, Fnbp4, Fth1, Gabarap, Gas2l1, Gch1,
Ghdc, Gle1, Glod5, Glul, Gmfg, Gp5, Gpnmb, Gripap1, Grn, Gsap, Gsta2, Gstp1, Gypc, HIAT1, Hk1, Hmbs, Hmga2, Hmgb1, Hmox1, Hnrnpk, Hrg, Ibsp, Id2, Ifit1, Ifngr1,
Igfbp5, Impact, Inhbe, Inpp5b, Irf2bpl, Irf7, Irf9, Jagn1, Jmjd1c, Katnbl1, Kcna2, Kdelr1, Kdelr2, Klf6, Lage3, Lamp1, Lcn2, Ldhal1, Lgals1, Lgals3bp, Lgalsl, Lig1, Lig4, Lmo4, LOC100910973,
LOC120101643, Lrba, Lyl1, Lyz2, Mag, Mau2, Mdc1, Mfn2, Mgat3, Mgst1, Mki67, Mmp2, Morc3, Mpst, Mrps11, Mrps5, Msl2, Mta2, Mtarc2, Mutyh, Mvk, Mxd4, Mybl2, Myef2, Myh9,
Myl11, Myo9b, Ncapd2, Nfe2, Nfe2l2, Nisch, Nlgn2, Nme2, Npm1, Nptxr, Npy, Nup107, Nxt1, Oas1k, Oser1, Pabir1, Papss1, Pcyt1a, Pdlim1, Pecr, Pgap6, Pgk1, Pkd2, Pklr, Pla1a,
Pld2, Polr2f, Pom121, Pon2, Popdc2, Ppp1r9b, Ppp4r3a, Prc1, Prf1, Prg2, Psmd2, Psme2, Ptdss1, Ptgds, Ptpa, Ptpn11, Ptpn6, Ptprj, Pts, Rab24, Rab8b, Rac1, Ranbp9, Rasa3, Rassf5,
Rbm25, Rbm3, Rbpms2, Rere, RGD1561181, Rnasek, Rnpc3, Rpia, Rpl10, Rpl10a, Rpl6, Rps11, Rps20, Rps3a, Rps7-ps20, Rps8, Rrp7a, Rsad2, RT1-Da, Runx1, Samd9, Scn4a, Sdcbp, Sec11a, Sec31a,
Selenof, Selp, Septin5, Serpini2, Sert1, Sh3bgrl3, Shisa5, Slc30a9, Slc40a1, Slc6a18, Slc7a1, Smad5, Smox, Snrpb, Snrpel1, Snx5, Son, Spon2, Src, Ssx2ip, St3gal5, Stard7, Stmn1, Stmp1, Stradb,
Sult1c2a, Syvn1, Tacr1, Tagln2, Tarbp2, Tcp1, Tfrc, Tgoln2, Thada, Thrap3, Tk1, Tln1, Tm9sf1, Tmcc2, Tmed9, Tmod1, Tnc, Tnf, Tollip, Tpm2, Tpm4, Tpt1, Trim27, Tsc22d4, Ttyh3,
Txnip, Tyrobp, Ube2j2, Ucp2, Uhrf2, Uqcrh, Usp2, Usp33, Vdac2, Vdac3, Vmp1, Vps51, Vps72, Wbp1l, Wbp2, Wdr1, Wdr13, Wipf1, Xpo1, Ybx3, Ypel4, Ywhah, Zdhhc20, Zfc3h1, Zfhx4,
Zfp422, Zfp469, Zfp638, Zmynd8, Zranb2

Down-regulated or lower (270):
Gars1, H2az2, Rps10, Ppa1, Apoo, Acsl3, Bap1, Ldha, Kntc1, Ptpn18, Rpl12, Eif5, Copb2, Cops6, Puf60, Psmd4, Ccdc59, Plbd1, LOC685548, Mrps12, Dhrs1, Septin9, C1h11orf58, Rps6, Fbxl5,
Tubb4b, Tmpo, Sdhb, Adprs, Ube2z, Arl4a, Gspt1, Cotl1, Nudt16l1, Mkrn1, Anp32e, Tes, Sike1, Skap2, Rps19, Mrps33, Xpo7, Sparc, Rnaset2, Psmd13, Usp3, Rpl32, Samm50, Smap2, Arpc1a,
Actl6a, Eif4a1, Trim28, Supt16h, Pip4k2a, Bnip3l, Usp32, Rtl8a, Babam2, Cd36, Fbl, Ran, Psmb7, Ipo7, Ap2m1, Pgls, Furin, Serbp1, Urod, Emc6, Lsm14a, Dhrs11, Mrpl28, Mrpl18, Carhsp1,
Mvd, Atosb, Cd63, Cdc42, Pnrc2, C1h11orf98, Vsir, Anapc11, Rgs2, Ostf1, Emb, Lsp1, Mesd, Arid2, Atp5mc3, Cdr2, LOC366772, Acadl, Tbca, Tubb5, Ypel3, Top1, Ccdc47, Zfx, Mrpl16,
Psma4, Ckap5, Dusp11, Echdc1, Erp29, Vps36, Etf1, Ca2, Fos, Creld2, Kifc1, Cmpk1, Rnf10, Chordc1, Lyar, Rab27a, Sms, Med10, Spc24, Sf3b2, RGD1563521, Clk4, Lcp1, Rab5if, Vwf,
Rpl21, Ing4, Rbm22, Adora1, Plcl2, Ubl4a, Bola3, Mob1a, Dusp2, Fem1b, Mpp1, Khk, Bloc1s2, Cxxc5, Col10a1, Ubqln1, Pmvk, Nsmaf, Sfpq, Ikzf5, Scoc, Trir, Psmb10, Blzf1, Mtch2,
Macroh2a1, Asb8, Etnk1, Prph, Ifrd1, Zup1, Sub1, Oxa1l, Gda, Cox14, Rps15, Il16, Rnpep, Ifrd2, Tmem50a, Sae1, Nsa2, Ssna1, Emc10, Gadd45a, Snx3, Eif4e2, Prr14, Prdx2, Tardbp,
Hp, Jade1, Isca1, Ciapin1, Alas2, Cnn2, Sar1b, Cacybp, Mbd3, Nkg7, Cox7a2l, Bpgm, Hspa5, Dek, Fmc1, Osbpl9, Tuba1b, Ola1, Ints14, Atp5mc2, Ivd, Atg101, Ube2b, Hspa8, Myadm,
Mrps14, Eif2s1, Sft2d1, Bzw1, Prr13, Rassf4, Ubqln4, Tmem134, RBMXRT, Abcf1, Hprt1, Rexo2, Lbr, Jchain, Calm3, Ppp1cc, Dnpep, Larp7, Ap1s2, Fam120a, Serp1, Mcm4, Nsun2, Tmem14c, Racgap1,
Mrps23, Commd6, Rnps1, Bcas2, Maf1, S100a9, Tacc3, Cenpt, Yipf1, Cul3, Mat2b, Psma5, Eif5b-ps1, Stk38, Psmd5, Arf5, Msrb1, Eef1b2, Tnpo3, Sdf2l1, Adgre5, S100a4, Ccna2, Mmp9, Mrpl10,
G3bp2, Plac8, Rpl39, Cox7b, Mtx2, Srgn, Rnf7, Mrps9, Bola1, Arhgap11a, Psmb3, Arhgdib, Srsf5, Ndufb10, Nup88, LOC682398, Phospho1, Septin1, Uba2, Nudt21
